# CRCGN017_MCF10A.TP53.M_24H:B06

Organism: Homo sapiens
Source: Harmonizome dataset Carcinogenome Chemical Perturbation Carcinogenicity Signatures
Set type: small molecule perturbation
Association: gene-small molecule perturbation associations by differential expression of gene following small molecule perturbation
Measurement: gene expression by L1000 assay

DMSO perturbation at 24 h in MCF10A.TP53.M (Carcinogenome)

Increased expression (22):
E2F2 SSBP2 SNAP25 KDM5D CCL2 EIF1AY FZD1 SLC12A5 RPH3A NSG2 SYN1 USP9Y GARRE1 ATP6V1G2 ADGRB3 GABRA1 AGR2 DDX3Y PCSK2 CNRIP1 STMN2 IKBKE

Decreased expression (10):
HMG20B, YME1L1, LYPLA1, LYPLA1-TCEA1, THAP11, APEH, KDM5C, BAD, IFRD2, TMEM115
